Organism: Homo sapiens
Source: Enrichr library LINCS L1000 Chem Pert
Set type: genes differentially expressed after treatment with a drug or compound
Resource: https://clue.io/

Up-regulated or higher (1):
CEP104

Down-regulated or lower (8):
CHEK1, DMPK, GTSE1, IL6ST, KBTBD2, OPLAH, RAI14, TMCO1

Gene set: CPC020 PC3 24H-tropicamide-10.0
